Gene list: Topotecan (hydrochloride)_NCI-H2030
Species: Homo sapiens
Database: Harmonizome dataset Tahoe Therapeutics Tahoe 100M Perturbation Atlas
Description: Topotecan (hydrochloride) perturbation in NCI-H2030 cell line (Tahoe Therapeutics)
Set type: drug perturbation
Association: gene-drug perturbation associations by differential expression of gene following drug perturbation
Measurement: gene expression by RNA-seq

Increased expression (100):
HSP90B1, ERO1A, PLOD2, PTMA, NPM1, FMNL2, HNRNPU, TPM3, HSP90AB1, SAMD4A, RPS4Y1, USP3, MT2A, AP2B1, CALR, PPP3CA, FGB, TRIO, APP, GPRC5A, RNF145, MACF1, KTN1, CAVIN1, FNDC3B,
HSP90AA1, NAP1L1, UGCG, MLLT10, LPP, YBX3, CFLAR, SMAD3, SLC2A3, ANXA5, NAMPT, PDIA6, SPTBN1, SYNCRIP, KDM3A, CCNL1, UBR5, TPD52, SLC25A37, NCEH1, RPS7, CCT5, TAF15, MATR3, FNBP1L,
IER3, BCLAF1, TOP2A, CASC3, ZNF292, TM4SF1, MSN, TPT1, PPP2R2A, JAK1, HNRNPR, CYRIB, FDPS, FLNB, RBPJ, PYGL, LMNA, CALM2, ZFAND3, RAB6A, UBASH3B, ERRFI1, CTNNA1, RPL7A, TFG,
B2M, MTF2, CHN1, SMURF2, ANKRD11, ACTR3, SDC4, LAPTM4A, RPS12, ARHGAP12, PRRC1, ARHGAP29, CFDP1, ANXA2, DOCK5, AGFG1, MYH9, PAWR, YWHAE, SERF2, PABPN1, FAM168A, DGKD, FGD6, HNRNPH3

Decreased expression (100):
PM20D1 TXNRD1 GRAMD1B ROBO2 GAPDH TMSB10 FTH1 PDE4D THSD4 POTEF ARIH1 FTL EGR1 PABPC1 KYNU SVIL SEMA3C HDAC9 LOC102724023 CMIP SLC38A2 VPS13B TFPI2 ASH1L OSMR
PTP4A1 MAP3K20 LOC112694756 EFNA5 DOCK4 RAB7A JMJD1C SLC7A11 DST NRG1 IGF2 GLS2 PFN1 BICC1 RAB10 AGO2 SPIDR MAML3 NTN4 RPLP1 PDE10A AFF4 GLIS3 CENPF CITED2
PHLDA1 MTHFD2L ABL2 ZC3HAV1 AK1 RPS19 POLR2A MAP1B ANKHD1 IGF1R LDHA BICD1 SMOC1 ATP5F1B NSUN6 RPL35A INO80 PPP1R10 DYNC1H1 CYP24A1 ATF4 NR4A2 HERC4 ZNF804A TDP2
RB1CC1 SYNE2 LARP4B RPTOR RFX3 EDIL3 MYO9A GPATCH2L RBBP6 RASAL2 EIF4G3 NABP1 RSPO3 TCF12 BRD2 TRAPPC9 PSME4 PTK2 PPP4R3B VIM CDK12 AP1G1 NCOA7 PPDPF GCNT2
